# CPC006 RMUGS 6H-ingenol 3, 20-dibenzoate-10.0

Organism: Homo sapiens
Source: Enrichr library LINCS L1000 Chem Pert
Set type: genes differentially expressed after treatment with a drug or compound
Resource: https://clue.io/

Up-regulated or higher (92):
- ADCYAP1 (adenylate cyclase activating polypeptide 1)
- ADH5 (alcohol dehydrogenase 5 (class III), chi polypeptide)
- AKR1B1 (aldo-keto reductase family 1 member B)
- ALDH18A1 (aldehyde dehydrogenase 18 family member A1)
- AP2S1 (adaptor related protein complex 2 subunit sigma 1)
- APBB2 (amyloid beta precursor protein binding family B member 2)
- APOC4 (apolipoprotein C4)
- APOE (apolipoprotein E)
- AQP1 (aquaporin 1 (Colton blood group))
- ARHGAP25 (Rho GTPase activating protein 25)
- ARHGAP33 (Rho GTPase activating protein 33)
- ARHGAP35 (Rho GTPase activating protein 35)
- ARMC9 (armadillo repeat containing 9)
- ATG10 (autophagy related 10)
- ATP2B1 (ATPase plasma membrane Ca2+ transporting 1)
- ATP2B3 (ATPase plasma membrane Ca2+ transporting 3)
- ATP2C1 (ATPase secretory pathway Ca2+ transporting 1)
- ATP6V0A2 (ATPase H+ transporting V0 subunit a2)
- ATXN10 (ataxin 10)
- B4GALT4 (beta-1,4-galactosyltransferase 4)
- BAZ2A (bromodomain adjacent to zinc finger domain 2A)
- BCAT1 (branched chain amino acid transaminase 1)
- BCKDK (branched chain keto acid dehydrogenase kinase)
- BCL10 (BCL10 immune signaling adaptor)
- BCL6 (BCL6 transcription repressor)
- BCLAF1 (BCL2 associated transcription factor 1)
- CCDC106 (coiled-coil domain containing 106)
- CCDC15 (coiled-coil domain containing 15)
- CCL19 (C-C motif chemokine ligand 19)
- CCL5 (C-C motif chemokine ligand 5)
- CCR9 (C-C motif chemokine receptor 9)
- CDC40 (cell division cycle 40)
- CEBPD (CCAAT enhancer binding protein delta)
- CELSR1 (cadherin EGF LAG seven-pass G-type receptor 1)
- CENPS (centromere protein S)
- CERS4 (ceramide synthase 4)
- CHI3L1 (chitinase 3 like 1)
- CHMP1B (charged multivesicular body protein 1B)
- CHMP6 (charged multivesicular body protein 6)
- CHRNB1 (cholinergic receptor nicotinic beta 1 subunit)
- CLDN7 (claudin 7)
- CLN8 (CLN8 transmembrane ER and ERGIC protein)
- CNOT3 (CCR4-NOT transcription complex subunit 3)
- CNOT8 (CCR4-NOT transcription complex subunit 8)
- CNPY2 (canopy FGF signaling regulator 2)
- CPS1 (carbamoyl-phosphate synthase 1)
- CPS1-IT1 (CPS1 intronic transcript 1)
- DDIT4 (DNA damage inducible transcript 4)
- DHRS7 (dehydrogenase/reductase 7)
- DICER1 (dicer 1, ribonuclease III)
- DLEC1 (DLEC1 cilia and flagella associated protein)
- DNAH3 (dynein axonemal heavy chain 3)
- EHMT1 (euchromatic histone lysine methyltransferase 1)
- EIF4E (eukaryotic translation initiation factor 4E)
- EIF4E2 (eukaryotic translation initiation factor 4E family member 2)
- EN1 (engrailed homeobox 1)
- EPB41L3 (erythrocyte membrane protein band 4.1 like 3)
- FDFT1 (farnesyl-diphosphate farnesyltransferase 1)
- G6PC2 (glucose-6-phosphatase catalytic subunit 2)
- GBX2 (gastrulation brain homeobox 2)
- GCAT (glycine C-acetyltransferase)
- GRN (granulin precursor)
- HEBP1 (heme binding protein 1)
- HLF (HLF transcription factor, PAR bZIP family member)
- HLTF (helicase like transcription factor)
- HSD17B11 (hydroxysteroid 17-beta dehydrogenase 11)
- HSPG2 (heparan sulfate proteoglycan 2)
- IFI44L (interferon induced protein 44 like)
- IGF2R (insulin like growth factor 2 receptor)
- ITGB3 (integrin subunit beta 3)
- KAT7 (lysine acetyltransferase 7)
- KHDRBS3 (KH RNA binding domain containing, signal transduction associated 3)
- KNL1 (kinetochore scaffold 1)
- LDOC1 (LDOC1 regulator of NFKB signaling)
- METTL16 (methyltransferase 16, RNA N6-adenosine)
- MTCL1 (microtubule crosslinking factor 1)
- NIPSNAP1 (nipsnap homolog 1)
- NOS3 (nitric oxide synthase 3)
- NPM1 (nucleophosmin 1)
- NR2F6 (nuclear receptor subfamily 2 group F member 6)
- NRG1 (neuregulin 1)
- PCM1 (pericentriolar material 1)
- PMPCA (peptidase, mitochondrial processing subunit alpha)
- PNLIPRP2 (pancreatic lipase related protein 2 (gene/pseudogene))
- PRY (PTPN13 like Y-linked)
- PTK2B (protein tyrosine kinase 2 beta)
- RARB (retinoic acid receptor beta)
- SH3BP5 (SH3 domain binding protein 5)
- SIRT3 (sirtuin 3)
- ST3GAL6 (ST3 beta-galactoside alpha-2,3-sialyltransferase 6)
- SYK (spleen associated tyrosine kinase)
- UBE2C (ubiquitin conjugating enzyme E2 C)

Down-regulated or lower (44):
- CCNC (cyclin C)
- TJAP1 (tight junction associated protein 1)
- DTNA (dystrobrevin alpha)
- AGPAT4 (1-acylglycerol-3-phosphate O-acyltransferase 4)
- HHLA1 (HHLA1 neighbor of OC90)
- RGS5 (regulator of G protein signaling 5)
- RREB1 (ras responsive element binding protein 1)
- APOC1 (apolipoprotein C1)
- CRISP3 (cysteine rich secretory protein 3)
- AGPAT3 (1-acylglycerol-3-phosphate O-acyltransferase 3)
- DCP1A (decapping mRNA 1A)
- PMEPA1 (prostate transmembrane protein, androgen induced 1)
- GLRX (glutaredoxin)
- ALDH4A1 (aldehyde dehydrogenase 4 family member A1)
- IGF1R (insulin like growth factor 1 receptor)
- NOC2L (NOC2 like nucleolar associated transcriptional repressor)
- CCDC33 (coiled-coil domain containing 33)
- PBX1 (PBX homeobox 1)
- HAVCR1 (hepatitis A virus cellular receptor 1)
- CPOX (coproporphyrinogen oxidase)
- NPEPL1 (aminopeptidase like 1)
- ARID4B (AT-rich interaction domain 4B)
- RPA1 (replication protein A1)
- PHKA1 (phosphorylase kinase regulatory subunit alpha 1)
- ANGPT2 (angiopoietin 2)
- DCPS (decapping enzyme, scavenger)
- CDK2AP1 (cyclin dependent kinase 2 associated protein 1)
- AIMP1 (aminoacyl tRNA synthetase complex interacting multifunctional protein 1)
- MSX1 (msh homeobox 1)
- AMOT (angiomotin)
- EDA2R (ectodysplasin A2 receptor)
- RPL18 (ribosomal protein L18)
- DTX2 (deltex E3 ubiquitin ligase 2)
- BEX4 (brain expressed X-linked 4)
- NOTCH1 (notch receptor 1)
- RPAP1 (RNA polymerase II associated protein 1)
- CYP2E1 (cytochrome P450 family 2 subfamily E member 1)
- TNFRSF21 (TNF receptor superfamily member 21)
- ITGB2 (integrin subunit beta 2)
- ITCH (itchy E3 ubiquitin protein ligase)
- CRK (CRK proto-oncogene, adaptor protein)
- RPL39L (ribosomal protein L39 like)
- ATXN1 (ataxin 1)
- REEP4 (receptor accessory protein 4)
